Gene list: Bisoprolol (hemifumarate)_J82
Species: Homo sapiens
Database: Harmonizome dataset Tahoe Therapeutics Tahoe 100M Perturbation Atlas
Description: Bisoprolol (hemifumarate) perturbation in J82 cell line (Tahoe Therapeutics)
Set type: drug perturbation
Association: gene-drug perturbation associations by differential expression of gene following drug perturbation
Measurement: gene expression by RNA-seq

Increased expression (100):
- SERPINE1 (serpin family E member 1)
- MT1X (metallothionein 1X)
- SLC12A8 (solute carrier family 12 member 8)
- FTH1 (ferritin heavy chain 1)
- PHLDB2 (pleckstrin homology like domain family B member 2)
- ATP13A3 (ATPase 13A3)
- B4GALT5 (beta-1,4-galactosyltransferase 5)
- SEC61A1 (SEC61 translocon subunit alpha 1)
- NAMPT (nicotinamide phosphoribosyltransferase)
- COL7A1 (collagen type VII alpha 1 chain)
- COL5A1 (collagen type V alpha 1 chain)
- FLNA (filamin A)
- TGFB2 (transforming growth factor beta 2)
- NUP153 (nucleoporin 153)
- BHLHE40 (basic helix-loop-helix family member e40)
- NUP58 (nucleoporin 58)
- FLNB (filamin B)
- ARF4 (ARF GTPase 4)
- HIF1A (hypoxia inducible factor 1 subunit alpha)
- GPR107 (G protein-coupled receptor 107)
- GOLPH3 (golgi phosphoprotein 3)
- MYH9 (myosin heavy chain 9)
- SMAD3 (SMAD family member 3)
- NEK7 (NIMA related kinase 7)
- ELL2 (elongation factor for RNA polymerase II 2)
- PRRC2A (proline rich coiled-coil 2A)
- TXNRD1 (thioredoxin reductase 1)
- USP3 (ubiquitin specific peptidase 3)
- NCKAP1 (NCK associated protein 1)
- ARF1 (ARF GTPase 1)
- ITGA3 (integrin subunit alpha 3)
- TMEM41B (transmembrane protein 41B)
- HLA-C (major histocompatibility complex, class I, C)
- ANKRD10 (ankyrin repeat domain 10)
- UGCG (UDP-glucose ceramide glucosyltransferase)
- RAB8B (RAB8B, member RAS oncogene family)
- TMEM39A (transmembrane protein 39A)
- GANAB (glucosidase II alpha subunit)
- AGFG1 (ArfGAP with FG repeats 1)
- KLF7 (KLF transcription factor 7)
- LENG8 (leukocyte receptor cluster member 8)
- GOLGA2 (golgin A2)
- TFG (trafficking from ER to golgi regulator)
- FAR1 (fatty acyl-CoA reductase 1)
- RBM39 (RNA binding motif protein 39)
- WAC (WW domain containing adaptor with coiled-coil)
- SCFD2 (sec1 family domain containing 2)
- SNX4 (sorting nexin 4)
- PRPF8 (pre-mRNA processing factor 8)
- BTAF1 (B-TFIID TATA-box binding protein associated factor 1)
- SRP54 (signal recognition particle 54)
- BCL2L1 (BCL2 like 1)
- SUCO (SUN domain containing ossification factor)
- CCNL1 (cyclin L1)
- WDR43 (WD repeat domain 43)
- ZNF841 (zinc finger protein 841)
- ELOVL5 (ELOVL fatty acid elongase 5)
- DDB1 (damage specific DNA binding protein 1)
- RAB18 (RAB18, member RAS oncogene family)
- TPD52 (tumor protein D52)
- SEC16A (SEC16 homolog A, endoplasmic reticulum export factor)
- PRKAA1 (protein kinase AMP-activated catalytic subunit alpha 1)
- CPSF6 (cleavage and polyadenylation specific factor 6)
- WRN (WRN RecQ like helicase)
- SF1 (splicing factor 1)
- SMCHD1 (structural maintenance of chromosomes flexible hinge domain containing 1)
- LAMA5 (laminin subunit alpha 5)
- HEG1 (heart development protein with EGF like domains 1)
- ODF2 (outer dense fiber of sperm tails 2)
- TM9SF2 (transmembrane 9 superfamily member 2)
- MED14 (mediator complex subunit 14)
- TM9SF3 (transmembrane 9 superfamily member 3)
- QRICH1 (glutamine rich 1)
- GCN1 (GCN1 activator of EIF2AK4)
- BAZ2A (bromodomain adjacent to zinc finger domain 2A)
- ATXN2L (ataxin 2 like)
- H1-0 (H1.0 linker histone)
- UBQLN1 (ubiquilin 1)
- AMBRA1 (autophagy and beclin 1 regulator 1)
- BARD1 (BRCA1 associated RING domain 1)
- PPP1CB (protein phosphatase 1 catalytic subunit beta)
- DENND4C (DENN domain containing 4C)
- PPME1 (protein phosphatase methylesterase 1)
- LONP2 (lon peptidase 2, peroxisomal)
- NPEPPS (aminopeptidase puromycin sensitive)
- SNRNP200 (small nuclear ribonucleoprotein U5 subunit 200)
- EIF2AK3 (eukaryotic translation initiation factor 2 alpha kinase 3)
- EVI5 (ecotropic viral integration site 5)
- ARID1A (AT-rich interaction domain 1A)
- SLC6A4 (solute carrier family 6 member 4)
- LGALS3BP (galectin 3 binding protein)
- LOC112694756 (uncharaterized LOC112694756)
- NDFIP2 (Nedd4 family interacting protein 2)
- UCK2 (uridine-cytidine kinase 2)
- SAFB2 (scaffold attachment factor B2)
- ADAM17 (ADAM metallopeptidase domain 17)
- LUC7L2 (LUC7 like 2, pre-mRNA splicing factor)
- RUSC2 (RUN and SH3 domain containing 2)
- ELP2 (elongator acetyltransferase complex subunit 2)
- DAB2 (DAB adaptor protein 2)

Decreased expression (100):
- FN1 (fibronectin 1)
- IGFBP3 (insulin like growth factor binding protein 3)
- NALF1 (NALCN channel auxiliary factor 1)
- HLA-B (major histocompatibility complex, class I, B)
- MT2A (metallothionein 2A)
- PLOD2 (procollagen-lysine,2-oxoglutarate 5-dioxygenase 2)
- GAPDH (glyceraldehyde-3-phosphate dehydrogenase)
- ABI3BP (ABI family member 3 binding protein)
- FTL (ferritin light chain)
- NDRG1 (N-myc downstream regulated 1)
- PHACTR1 (phosphatase and actin regulator 1)
- HSP90AA1 (heat shock protein 90 alpha family class A member 1)
- EXT1 (exostosin glycosyltransferase 1)
- AKAP12 (A-kinase anchoring protein 12)
- VIM (vimentin)
- ASPH (aspartate beta-hydroxylase)
- RPS6 (ribosomal protein S6)
- POTEF (POTE ankyrin domain family member F)
- GBE1 (1,4-alpha-glucan branching enzyme 1)
- DLG1 (discs large MAGUK scaffold protein 1)
- ENO1 (enolase 1)
- ACTG1 (actin gamma 1)
- ANXA2 (annexin A2)
- B2M (beta-2-microglobulin)
- TMSB10 (thymosin beta 10)
- DEK (DEK proto-oncogene)
- PABPC1 (poly(A) binding protein cytoplasmic 1)
- LDHA (lactate dehydrogenase A)
- RAI14 (retinoic acid induced 14)
- ABL2 (ABL proto-oncogene 2, non-receptor tyrosine kinase)
- SLIT2 (slit guidance ligand 2)
- RPL35A (ribosomal protein L35a)
- F3 (coagulation factor III, tissue factor)
- SEMA5A (semaphorin 5A)
- INTS6 (integrator complex subunit 6)
- DST (dystonin)
- MAP1B (microtubule associated protein 1B)
- DTNA (dystrobrevin alpha)
- PTMA (prothymosin alpha)
- HSP90AB1 (heat shock protein 90 alpha family class B member 1)
- RBMS3 (RNA binding motif single stranded interacting protein 3)
- TRIO (trio Rho guanine nucleotide exchange factor)
- ZSWIM6 (zinc finger SWIM-type containing 6)
- YWHAB (tyrosine 3-monooxygenase/tryptophan 5-monooxygenase activation protein beta)
- IGFBP5 (insulin like growth factor binding protein 5)
- LPP (LIM domain containing preferred translocation partner in lipoma)
- ERBIN (erbb2 interacting protein)
- RPS8 (ribosomal protein S8)
- ZNF432 (zinc finger protein 432)
- NAV2 (neuron navigator 2)
- LIMCH1 (LIM and calponin homology domains 1)
- KTN1 (kinectin 1)
- HSP90B1 (heat shock protein 90 beta family member 1)
- RAB7A (RAB7A, member RAS oncogene family)
- ASAP1 (ArfGAP with SH3 domain, ankyrin repeat and PH domain 1)
- RPL23 (ribosomal protein L23)
- TMSB4X (thymosin beta 4 X-linked)
- DIAPH3 (diaphanous related formin 3)
- TPM4 (tropomyosin 4)
- RPLP2 (ribosomal protein lateral stalk subunit P2)
- TPT1 (tumor protein, translationally-controlled 1)
- CD44 (CD44 molecule (IN blood group))
- EGFR (epidermal growth factor receptor)
- SMYD3 (SET and MYND domain containing 3)
- HSPD1 (heat shock protein family D (Hsp60) member 1)
- PFN1 (profilin 1)
- PDIA3 (protein disulfide isomerase family A member 3)
- CENPF (centromere protein F)
- PLCB4 (phospholipase C beta 4)
- CANX (calnexin)
- AGAP1 (ArfGAP with GTPase domain, ankyrin repeat and PH domain 1)
- ATXN1 (ataxin 1)
- MARCKS (myristoylated alanine rich protein kinase C substrate)
- ZNF804A (zinc finger protein 804A)
- RPL11 (ribosomal protein L11)
- AKT3 (AKT serine/threonine kinase 3)
- KRT7 (keratin 7)
- CCND1 (cyclin D1)
- TLE4 (TLE family member 4, transcriptional corepressor)
- MMP12 (matrix metallopeptidase 12)
- PRELID2 (PRELI domain containing 2)
- ADAMTS6 (ADAM metallopeptidase with thrombospondin type 1 motif 6)
- PTK2 (protein tyrosine kinase 2)
- GLIS3 (GLIS family zinc finger 3)
- IMMP2L (inner mitochondrial membrane peptidase subunit 2)
- S100A6 (S100 calcium binding protein A6)
- RPL12 (ribosomal protein L12)
- RPS3 (ribosomal protein S3)
- GOLGB1 (golgin B1)
- HERC4 (HECT and RLD domain containing E3 ubiquitin protein ligase 4)
- IQGAP1 (IQ motif containing GTPase activating protein 1)
- MBNL1 (muscleblind like splicing regulator 1)
- RAD51B (RAD51 paralog B)
- TEAD1 (TEA domain transcription factor 1)
- HNRNPA2B1 (heterogeneous nuclear ribonucleoprotein A2/B1)
- RND3 (Rho family GTPase 3)
- RPL5 (ribosomal protein L5)
- RPLP1 (ribosomal protein lateral stalk subunit P1)
- GNB1 (G protein subunit beta 1)
- FER (FER tyrosine kinase)
